Organism: Homo sapiens
Source: Enrichr library Proteomics Drug Atlas 2023
Set type: proteins whose abundance changes after treatment with a compound
Resource: https://www.nature.com/articles/s41587-022-01539-0

Up-regulated or higher (146):
PEX7, N4BP2, GJB3, MYBL2, CHRNA5, BBS9, ENKD1, DDX4, TLL2, HES1, SLC35A5, MKS1, TTLL5, CCNB1, TMEM248, MCRIP2, ROR1, MIEF1, SMOX, ENTR1, PVR, HNRNPK, POLE4, KCTD21, ZDHHC2,
CUBN, KIAA0825, RPL26L1, OSCP1, ZNF518A, FAIM, FAM133A, SPATA33, RBM20, TJP1, ZC3H12C, MOCS2, NKIRAS2, LIN7A, ACAP3, ACSL6, HECW1, SLC10A4, UBE2W, ALMS1, CCNA2, ZNF480, RHOQ, PTS, NPM3,
KIF18B, ZNF124, CRABP2, CENPI, ZKSCAN2, POC1B, THAP3, TNFRSF12A, PIP5K1A, EGFL7, ZNF567, COX5A, MCM9, SHPRH, OIP5, CEP44, SNRK, TRIB1, NOP10, VMP1, ZNF503, ATXN7L3B, ZNF593, MICOS10, KIF1B,
FAM171A1, ZNF268, GREB1, ITFG2, MSLN, KCTD17, FRMD6, SLC2A1, IL13RA1, PCBD1, RAD52, LRR1, EWSR1, HSPA1L, ESAM, B2M, ZFP90, RNF115, HOXA10, HNRNPR, SAMTOR, COX20, TINAGL1, KDM6B, FBXO33,
GTF2A1, DESI1, SLC35F6, CPEB2, ANKRD39, ZNF616, MTRF1, PHLPP2, WSB1, ALG3, UBE2Q2, PLEKHG2, MALRD1, INPP5J, WDR54, SOX7, TRAM2, KRT8, RPL27A, TSC22D2, TRIM37, ZNF780A, RPS28, LCORL, TYMS,
TRMT112, ATXN2, EIF4G1, TTPA, TMC4, ZWINT, DNMBP, CFAP58, JAK3, VRK1, ARHGEF26, NRXN3, ZDHHC23, GATA6, ANAPC10, DZIP3, PPP2R2B, DVL3, PMS2, BLOC1S6, CEP63

Down-regulated or lower (147):
TJAP1, C1QBP, C4BPA, CFAP57, EMP3, MAN2C1, HERPUD1, ZNF362, POLR2M, FAT3, LAPTM4A, DNMT1, BBS2, CAPZB, NPDC1, MCFD2, ZNF696, HMGN4, C7, TRPM4, NDFIP1, ZNF623, ERBB3, ZNF672, KMT2B,
CNTROB, MCTP2, FAM185A, CEP89, GRHL1, PLSCR3, GFOD1, TMEM59, TMEM200A, PIAS3, ENO1, S100A14, SS18, B3GNT3, TM7SF3, MLH3, NDFIP2, TCP11L1, NDUFS4, BPTF, SNX25, ABTB1, STYK1, RAB5IF, TCTN1,
TMCC1, CLCN3, ABCA3, SAP30L, BRD10, VAV1, GLRX, TSPAN3, ATP9A, HSPBAP1, CDK18, MISP3, RYK, ZNF714, ARHGEF37, NEBL, TIMM13, TBC1D32, SLC6A9, TIMM8B, POLR2J, XIRP2, F10, ZNF33A, TMEM192,
SERF2, REST, CDKN1A, CSGALNACT2, ITGA1, MTHFD2L, PLEK, ERO1B, NEB, GMCL2, TPM1, SYTL1, NBEA, GGACT, RNF17, TNFSF9, HDAC4, PLAUR, SLC35F3, CTSZ, ANXA6, SLC49A4, SFT2D3, SPTA1, TOR2A,
SYN2, RPL26, CNTNAP3, ZNF513, ACVR2A, PAH, IRF9, LMOD1, PLXNB1, DNAJB2, LIMCH1, NR3C1, SOX4, ATF6B, RGPD2, DOCK4, MAN2A2, PACRGL, MIEF2, FBLIM1, TRAIP, SPATA20, MTERF2, TLE2, SPATA2,
PTPRU, ZNF320, ZDHHC18, IGFN1, SEMA4G, CTHRC1, FSTL1, AASDH, SF3B5, HYPK, FRK, SLC25A23, GGT7, TMSB10, ATP5PF, RNF185, TLE5, PLEKHA3, HEMK2, IER3IP1, DHRS1, HDAC5

Gene set: Zebularine
